# MGS1273 Murine heart age72wk v age6wk GSE43556

Organism: Mus musculus
Source: Enrichr library SysMyo Muscle Gene Sets
Set type: genes differentially expressed in disease samples or models against controls
Resource: http://sys-myo.rhcloud.com/

Up-regulated or higher (189):
Ephx1, Nuak1, Slco2b1, P2ry6, Cyp27a1, Ccn1, Amy1, Ddx3y, Hspa1l, Ms4a7, C1qa, Wfdc17, Gas2l3, Fads6, Mafk, Ptgds, Cyp2b10, Ntmt2, Cd209g, Cxcl14, Haghl, Cyb5r3, C1s1, F13a1, Kcnk1,
Prxl2b, Fcgr3, Tcta, Acsm5, Slc46a3, Srxn1, Ackr3, Abat, Htatip2, Nqo1, Capn3, Pamr1, Serpinb6a, Rassf4, Dpp7, Gp1bb, Hsd11b1, Osmr, Rhd, Atf3, Cnmd, Hmox1, Shtn1, Agmo, Lyz2,
Uty, Rnf115, Gsta2, Itgb2, Serpine2, Scart1, Penk, Postn, Tspan17, Cxcl16, Tmem144, Myrip, St8sia6, Casp1, Ltbp2, Cd151, Cdc42bpg, Abcb4, Tspan4, Sqstm1, Vcam1, Aldob, Ier3, Acsl6, Ddit3,
Pacsin1, Ier5, Ccn5, Aldh1a1, Ccl11, Mmp12, Tmod4, Sncg, Dusp8, Dipk2a, Bdh1, Csf1r, Ttll7, Pla1a, Slc60a1, Blnk, Gm15743, Tlr4, Rell1, Ide, Itgbl1, Casp12, Prkcq, Nol3, Enah,
Gm29650, Ostm1, Pla2g2d, Otud1, Cdh4, Scn4b, Vegfd, Gck, Adig, Cox19, Dnajb4, Rcan1, Myot, Inmt, Apod, Rab40b, Impact, Ubr5, Nudt16, H2-Eb1, Mvp, Pah, Mcub, Prune2, G6pdx,
Vgll2, Clec4n, Ccdc122, Ahnak, Tmem271rt, Cdh22, Trim54, C1qb, Slc16a7, Skap2, Rab3d, Serpina3n, Cracdl, Kdm5d, Mal, Fgfbp3, Ap1s2, Gsta3, Tdrp, Mpeg1, Lmod2, Sap30l, Rtn4, Lcp1, Gda,
Ctsd, Ppbp, Hycc2, Ccnd1, Thbs4, BC004004, Me2, Clip4, Rapgef5, Atf4, Prlr, Cd68, Cp, Lrrcc1, Adgre1, Lpxn, Gclm, Ccl8, Cd209f, Grm1, Lonrf1, Nampt, Cds1, Tyrobp, Ighg2c,
C1qc, Pde8a, Pir, Clec4a3, Cela1, 2310002L09Rik, AI607873, Ptpn21, Cilp, C3, Clec1b, Nus1, Parp3, Crlf1

Study: GSE43556
